Organism: Homo sapiens
Source: Harmonizome dataset Carcinogenome Chemical Perturbation Carcinogenicity Signatures
Set type: small molecule perturbation
Association: gene-small molecule perturbation associations by differential expression of gene following small molecule perturbation
Measurement: gene expression by L1000 assay

Increased expression (38):
CHN1, ZFP36, CSK, UBQLN2, MNAT1, CLPX, KLHL21, CEMIP2, GATA3, MELK, HLA-DRA, DYRK3, SLC38A6, DMTF1, RRS1, NUP133, PDLIM1, SLC27A3, ZNF589, PRKCH, DIPK1A, GCFC2, ZNF518A, MSRA, FGGY,
LIME1, WDR47, SNAPC1, DYNLT3, EMC2, WFS1, RPAP3, IPO4, MCUR1, DPY19L4, MTERF3, THAP11, FAIM

Decreased expression (60):
CCNB2, GNAS, PCNA, ZNF586, ITFG1, CCDC86, CD320, ZDHHC6, CNDP2, VDAC1, NUP85, VAT1, HERPUD1, IARS2, RALA, NRIP1, SUMO4, PLEKHJ1, SUPV3L1, TLE1, NACAD, SLC30A3, COX7B, VBP1, TMEM242,
PDZD2, OLFM4, LYPLA1, MTMR10, CPNE6, FIS1, KCTD2, CHRFAM7A, YJU2, SLC8A2, WSCD1, CDHR2, DUSP28, CRYBB1, MYO1A, SCTR, AAR2, GNG3, TMSB15C, NDUFA13, DNASE1L1, ZNF219, PPOX, HSPA8, ATP5PD,
HGSNAT, CCDC177, ERN2, ACTL6B, CXADR, XAB2, CACNA2D1, AMHR2, GGA3, MMP24

Gene set: CRCGN010_HEPG2_24H:D15
dioxane 10.2 um perturbation at 24 h in HEPG2 (Carcinogenome)
